Organism: Homo sapiens
Source: Enrichr library LINCS L1000 Chem Pert
Set type: genes differentially expressed after treatment with a drug or compound
Resource: https://clue.io/

Up-regulated or higher (79):
- ACOX2 (acyl-CoA oxidase 2)
- AHSA1 (activator of HSP90 ATPase activity 1)
- ARHGAP29 (Rho GTPase activating protein 29)
- ARL4C (ARF like GTPase 4C)
- C3 (complement C3)
- C7 (complement C7)
- CAMK2N1 (calcium/calmodulin dependent protein kinase II inhibitor 1)
- CCND1 (cyclin D1)
- CD44 (CD44 molecule (IN blood group))
- CDCP1 (CUB domain containing protein 1)
- CFD (complement factor D)
- CHI3L1 (chitinase 3 like 1)
- CLEC11A (C-type lectin domain containing 11A)
- CLGN (calmegin)
- CSTA (cystatin A)
- CTSK (cathepsin K)
- CTSL (cathepsin L)
- CXCR4 (C-X-C motif chemokine receptor 4)
- DCLK1 (doublecortin like kinase 1)
- DHRS7 (dehydrogenase/reductase 7)
- DPYD (dihydropyrimidine dehydrogenase)
- DUSP4 (dual specificity phosphatase 4)
- DUSP6 (dual specificity phosphatase 6)
- ETV1 (ETS variant transcription factor 1)
- ETV5 (ETS variant transcription factor 5)
- FCGBP (Fc gamma binding protein)
- FTH1 (ferritin heavy chain 1)
- GALE (UDP-galactose-4-epimerase)
- GDF15 (growth differentiation factor 15)
- GLRX (glutaredoxin)
- GNPDA1 (glucosamine-6-phosphate deaminase 1)
- GSDME (gasdermin E)
- HGF (hepatocyte growth factor)
- HMGA2 (high mobility group AT-hook 2)
- HMOX1 (heme oxygenase 1)
- IGFBP2 (insulin like growth factor binding protein 2)
- IL13RA2 (interleukin 13 receptor subunit alpha 2)
- IRS2 (insulin receptor substrate 2)
- ITPRID2 (ITPR interacting domain containing 2)
- KCNJ2 (potassium inwardly rectifying channel subfamily J member 2)
- KCTD12 (potassium channel tetramerization domain containing 12)
- LIMCH1 (LIM and calponin homology domains 1)
- LPAR1 (lysophosphatidic acid receptor 1)
- LTF (lactotransferrin)
- MAN1C1 (mannosidase alpha class 1C member 1)
- MAX (MYC associated transcriptional regulator X)
- NAV3 (neuron navigator 3)
- NEAT1 (nuclear paraspeckle assembly transcript 1)
- NOS3 (nitric oxide synthase 3)
- NQO1 (NAD(P)H quinone dehydrogenase 1)
- NR2F1 (nuclear receptor subfamily 2 group F member 1)
- NT5E (5'-nucleotidase ecto)
- OXA1L (OXA1L mitochondrial inner membrane insertase)
- PCDH9 (protocadherin 9)
- PHLDA1 (pleckstrin homology like domain family A member 1)
- PLPP2 (phospholipid phosphatase 2)
- PMP22 (peripheral myelin protein 22)
- PNMA8A (PNMA family member 8A)
- RAB11FIP2 (RAB11 family interacting protein 2)
- RAB13 (RAB13, member RAS oncogene family)
- RGS2 (regulator of G protein signaling 2)
- S100A8 (S100 calcium binding protein A8)
- S100A9 (S100 calcium binding protein A9)
- SCGB2A1 (secretoglobin family 2A member 1)
- SELENBP1 (selenium binding protein 1)
- SLIT2 (slit guidance ligand 2)
- SOX9 (SRY-box transcription factor 9)
- SPON1 (spondin 1)
- SPRY1 (sprouty RTK signaling antagonist 1)
- SPRY2 (sprouty RTK signaling antagonist 2)
- SPRY4 (sprouty RTK signaling antagonist 4)
- SQSTM1 (sequestosome 1)
- SRGN (serglycin)
- SRPX (sushi repeat containing protein X-linked)
- STX1A (syntaxin 1A)
- TGFBR2 (transforming growth factor beta receptor 2)
- TIMP1 (TIMP metallopeptidase inhibitor 1)
- TM4SF1 (transmembrane 4 L six family member 1)
- TSEN2 (tRNA splicing endonuclease subunit 2)

Down-regulated or lower (93):
ID3, TES, FHL1, UCHL1, HOXA5, PDE10A, GSTM3, MAN1A1, APOLD1, LSP1, CA12, TMSB15A, BIRC3, CPE, TPM1, IDH2, NFKBIA, ADD3, FABP4, HMGCS1, CYP51A1, GPX3, PMEPA1, BGN, PEG10,
HILPDA, IGFBP3, RHOB, CCL2, PDZK1, HLA-B, INSIG1, SLC2A5, SQLE, ACAT2, CD59, COL1A1, PRSS23, SKAP2, TGFB2, HOXA10, DHCR7, IGF1R, EGF, SOX4, RAB11FIP1, ATP1B1, IL32, TNIP1, PECAM1,
NEDD9, CYTH1, PDLIM5, SLC1A1, PAWR, VCAM1, SC5D, CREB1, BHLHE40, MFAP2, ALDOA, NPR3, CD24, EVL, LOX, ADGRG1, COCH, SELE, SERPINE1, ACKR3, SH3BGRL, GUCY1A1, IDI1, DMAC2L, ARID5B,
CLIC3, EDN1, DAPK1, SCD, OPN3, SULF1, GADD45B, LOXL1, PLOD2, COL5A1, EGLN3, CX3CL1, ITGAV, CFLAR, EFNA1, MSMO1, MMP10, TAGLN2

Gene set: LJP005 HA1E 24H-LDN-193189-1.11
